Midbrain Stard8-Trap Es2342 Line GSE137079 1
Mus musculus, Enrichr library RNAseq Automatic GEO Signatures Mouse

Study: GSE137079
Set type: genes differentially expressed between conditions of a GEO RNA-seq study

Up-regulated or higher (250):
Msn, S1pr1, Lyn, Ets1, Foxf2, Gjc1, Acer2, Adgra2, Ly6c1, Gbp7, Gvin4, Clic5, Cspg4, Akna, Arhgdib, Igfbp7, Dock6, Ca4, Tagln2, Uaca, Samd9l, Adgre5, Sp100, Crip1, Lima1,
Copz2, Ecm2, Slc2a1, Fzd6, Slco1a4, Zic3, Klf2, Mfng, Ly6a, Ptbp3, Vwf, Myo1c, Pla2g2d, Cd93, Arhgap42, Rigi, Bcam, Entpd1, Zc3hav1, Enpep, Arhgap29, Wfdc17, Arhgap19, Acta2, Coxfa4l2,
Ifitm3, Ptprb, Cbfa2t3, Cav1, Lsr, Bgn, Casp8, St6galnac2, Erg, Lyve1, Bin2, Rab11fip1, Rtp4, Anxa3, F13a1, Polk, Sh2b3, Fcrl2, Srgn, Hpgd, Flt1, Mgp, Fmnl3, Yap1, Ucp2,
S1pr3, Map3k7cl, Tbx3, Myl9, Gimap6, Cx3cr1, Txnip, Clic1, Arhgap10, Npepl1, Sorbs3, Wwtr1, C1qb, Rbpms2, Tmod3, Hspa2, Dab2, Sox7, Sp140, Rhoj, Atp13a5, Cbr2, Cnbd2, Tmem123, Zfp36,
Ctss, Cflar, Podxl, Eng, Robo4, Sgms1, Tgtp1, Fn1, Gja4, Ctsh, Myo1b, Ptbp1, Stard8, Nherf2, Prom1, Axl, Ackr3, Tbx2, Csf1r, Ltbp4, Tgm2, Tnfrsf1a, Shc1, Foxc1, P2ry14,
Ctdsp1, Cobll1, Trp53inp1, Afap1l2, Elk3, Cald1, C130074G19Rik, Ifih1, Zfp36l1, Epas1, Rnase4, RP24-560O24.2, Il2ra, Col4a1, Smtn, Fmo2, Il6ra, Inpp5d, Cd34, Oasl2, Gata2, Art3, Irgm2, Itih5, Samhd1,
Tpm4, Tcf7, Map3k3, Fcgrt, Ppp1r18, Fli1, Rcsd1, Sox18, Sod3, Cd163, Cdc42ep4, Klf4, Jcad, Itpripl2, Eogt, Slc52a3, Pdzd2, Mylk, Siglech, Afap1l1, Itm2a, Trim30a, Atp2a3, Pik3cg, Parp14,
Adgrl4, Adora2a, Ncf1, Spi1, Apcdd1, Marveld1, Slco1c1, Pecam1, Notch3, Slc22a8, Tns2, Ehd2, Cp, Abcg2, 4930523C07Rik, Heyl, Pnpla2, Pltp, Pros1, Selenop, Vtn, Prelp, Thsd1, Lgals9, Psmb8,
S100a11, Tmem204, She, Tgfb1i1, Gbp4, Cxcl12, Ifitm2, Chd9, Cfh, Ptpn14, Runx1, Gimap1, Tgfb1, Slc39a8, Rras, H2-K1, Sox13, Wasf2, Rgs5, Ifi203, Ifnar2, Sipa1, Shroom4, Cavin1, Vim,
Hey2, Colec12, Abcc9, Mrc1, Klhl5, Lyz2, Net1, Apobec3, B2m, Tnfaip1, Myh9, Slco2b1, Pdgfrb, C5ar1, Abi3, Cox4i2, Tinagl1, Adap2, Adgrf5, Trim25, Pglyrp1, Cyyr1, Rbpms, P2ry12, Sh2d3c

Down-regulated or lower (250):
Eno2, Gabra5, Tmeff2, Nsg2, Pcsk1n, Uchl5, Sec61a2, Lypd6, Slc6a15, Bend6, Rab37, Zfp811, Tunar, mt-Co2, Lynx1, Ccdc184, Mag, Elovl4, Scamp5, Nrip3, Ano5, Ckmt1, Stau2, Plekha5, Kcnab2,
Micu3, Ache, Ptpn5, Ankrd55, Tulp4, Arhgef4, B630019K06Rik, Susd4, Mtcl3, Clvs2, Slc9a7, Ndn, Acot7, Minar2, Tmem25, Krt222, Cntnap5a, Nlgn1, Habp4, Sms, Pcdh11x, Akain1, B3gat1, Mrap2, Rit2,
mt-Nd4, Sox10, Snx32, Ddx25, Necap1, Mapk8ip2, Dnah7b, Prkcz, Lrrc3b, Glrb, Ppp1r3f, Brsk2, Pex5l, Snhg11, Slc27a2, Plaat1, Efnb3, Sult4a1, Nrn1, Smim17, Nap1l5, Fbxo44, Entpd3, Atp1b1, mt-Co1,
Asb16, Lrp1b, Cacng7, Tnni1, Edil3, Ermn, Panx2, Syndig1l, Kcnab3, Nme7, Htr7, Lhfpl3, Fth1, Bmerb1, Clstn3, Bin1, Kcnj9, Pnck, Fstl5, Plp1, Fgf9, Tmem163, Mobp, Aff2, Mfsd6,
Eml2, Ntng1, Nkain1, mt-Nd5, Ppp2r2c, Rims2, Carmil2, Bnc2, Vwc2l, Atcay, Plcl2, Rab15, Diras1, Syt13, Gjc3, Podxl2, AI854703, Rab9b, Elavl2, Tmem151b, Fndc5, Tnfaip6, Nkain2, Zmat4, Nsg1,
Alox8, Pcdh15, Mbp, B3gat2, Slain1, Anks1b, Ephb1, Tmem150c, Adamts6, Fgf13, Dync1i1, Upp2, Smco3, Sh3gl3, Htr2c, Nkiras1, Patj, Zwint, Slc17a6, Srxn1, Ccdc149, Shox2, Cpne9, Camk2n2, Cbln4,
Ccdc136, Smarca1, Nrsn1, Olfm3, Cadps, Dusp26, Zfyve27, Kcnip4, Cabp7, Stmn4, Spire2, Tmem179, Rangap1, Reep2, Arhgap36, Ralyl, Kcnip1, Ccdc92, Catspere2, Dnajc27, Nrsn2, Nalcn, Necab2, Plekhb2, Mcf2,
Mog, Nipsnap1, Map6d1, Gabra3, Eif5a2, Zcchc18, Fbxl2, Tcerg1l, Tomm20, Inpp5f, Sptbn4, Zfp612, Atp9a, Bcat1, Spock3, Nlrp5-ps, Amph, Fat3, Fez1, Trnp1, Arxes1, Vat1l, Pfn2, Myl6b, Gap43,
Gm38393, Rcan2, Tmem59l, Stmn2, Nell1, mt-Nd2, Gls2, Larp6, Opalin, mt-Nd1, Gpc1, Oprl1, mt-Cytb, Slc8a3, Vamp1, Fam234b, Grem2, Csmd3, Epha10, Gdap1l1, Chga, 1500011B03Rik, Tspyl4, mt-Co3, Cplx1,
Cbln1, mt-Nd6, Trim46, Grik1, Calb2, Rap1gap, Fsd1, Mtrnr2l7, Grik2, Pianp, Pde1b, Ociad2, Ric3, Vwc2, Nap1l2, Slc8a1, Tmem278, Zfyve28, Rnf227, Thy1, Kctd9, Pdp1, Eef1a2, Dync2h1, mt-Atp6
